Silenced gene: UGDH
Species: Homo sapiens
Database: CM4AI KOLF21J CRISPRi Gene Perturbation Atlas, Harmonizome

Up-regulated genes (227):
LYPD5, SCN2B, PDCD1, PGA3, SACK1H, PIK3C2G, GUCA1C, BANF2, PRDM7, TAS2R5, CTAGE15, ITPKA, GSDMC, PNMA5, LPAR5, CCN3, ELF4, PRR22, TGM4, C11orf42, LOC122539214, C22orf42, LRRC46, SYT5, NLRP14,
HOATZ, CST7, ALLC, ITGAL, CNTNAP4, PLPP1, C19orf67, PTGER2, MPHOSPH8, DRD2, OR2D2, LRTM3, PRDM6, PTGER3, GRHL3, GNG4, TMPRSS4, CLDN14, MESP1, ZC3H11C, KCND3, ALK, RUFY1, C16orf54, SLC11A1,
SLC22A10, MNX1, ADAM18, CSNK1A1L, TRIM74, SPATS1, DHRSX, CDC50A, BARX1, FYN, INO80C, SPANXC, CLCNKB, NFYC, CYP2F1, LIN7C, CLCNKA, NOX1, ERVW-1, ALOX15B, ACER1, RP1L1, MOS, KLF16, PTGDR,
SLC22A9, PAX8, P2RX3, TAF7L, PPID, ELOVL3, PECAM1, MYOT, UPK3BL2, KCNE2, PCDHGA12, GPRC5A, ACP4, KCTD5, GPR68, H3C14, APOH, TNS3, MUC16, IL9R, THRSP, LRRC71, TPTE, SRPK1, ULBP1,
PLEKHJ1, ITGA8, HSD11B1, KLHL10, MAPRE1, ACSBG2, USP51, OR6B1, ARL5C, TRAM1, TMPRSS15, APOBEC3A, IZUMO3, PCDHGA9, SLC22A13, SMIM14, P2RY13, GBA3, SERPINC1, RGPD4, MYO5C, PCDHB13, ABCB5, PCSK1N, DMRTC1,
ZNF596, THBD, NDP, SPX, ELMOD1, ECEL1, CD38, MCCC2, CD3E, NR0B1, C7orf57, GALR3, ANKRD55, MADD, ROPN1L, GNG8, C11orf91, PRR15, CLEC9A, TTC16, C20orf144, SLC38A8, RPN2, PRRT4, FBXO25,
HBZ, LHX2, GALNTL5, HCRT, ST6GALNAC4, LARS1, TAOK1, GPT, ADGB, AOC1, DGKE, PLET1, NUP43, MAMDC4, IL21R, STRC, ZPLD1, SLFN12L, AVPR1A, APOBEC3H, MAGEL2, SIX6, AZGP1, ASCL2, OLFML1,
MAP1LC3C, TSC2, ATP13A5, KRT13, RGCC, CD226, TPH1, SLA, NIM1K, PSG8, BSND, OR51M1, FANCG, ALDH8A1, MMP12, DCAF10, NUTM2A, OR11H4, CLDN5, HIGD2B, OR10A5, NDRG4, UBA7, CFHR2, SLC30A4,
IL33, TMEM238L, NT5C1B, BTBD19, ODAPH, CFAP206, LRG1, MSANTD1, LOX, MYADML2, MOV10L1, MMP20, SLC22A7, MYMK, KLF4, GLT8D1, TPRX1, ITGA10, GNA15, GABRA6, PHF24, SLC12A9, TGM2, F2RL2, PTPN7,
TRPV5, CYP3A4
